# LPAR5 knockdown 96h HA1E

Organism: Homo sapiens
Source: Enrichr library L1000 Kinase and GPCR Perturbations
Set type: genes differentially expressed after knockdown, knockout, mutation or overexpression of the named gene
Resource: https://clue.io/

Up-regulated or higher (300):
AADAC ABHD6 ACACB ACTA2 ADAMTSL2 ADCY10 ADRA1A ADTRP AHCYL2 AIRIM ANGPTL8 ANKRD11 ANKRD53 APAF1 APOC4 AREG ARL6IP4 ARMC9 ARRB2 ARSF ASF1B B3GNT3 BCL2 BPNT1 BTN3A1
BTRC BUB1B C3orf36 CACNA1C CALCOCO2 CALR CAMK1G CARF CBX4 CCDC85C CCL24 CD163 CD72 CDH12 CDH22 CDT1 CEBPE CEP43 CFAP46 CFAP70 CHAT CHN2 CHRNA10 CLEC16A CNOT4
CRYBA4 CYP2A7P1 DAGLA DBF4B DEFA6 DENND3 DEPDC5 DGCR6L DGKG DNAH6 DOCK1 DOCK2 DOCK6 DOP1B DPF3 EDN2 EDN3 ELAVL1 ELAVL3 EPS15L1 ERCC8 ETAA1 EXTL3 F2RL3 FAM110B
FAM182A FANCI FARS2 FBXL12 FCAR FERMT1 FGF12 FKBP6 FLJ11292 FLJ11710 FOXD3 FOXP3 FRAS1 FSTL4 GBX1 GFOD1 GGTLC2 GH2 GIMAP4 GIT2 GLMN GMCL1 GNPDA1 GOLGA6A GRIK1
GTPBP1 HAMP HBP1 HCN4 HERC4 HERC5 HNRNPA3P1 HNRNPR HRH3 IFITM3 IFNA17 IGSF9B IL12B IL9 IMPDH1 ITGA9 ITGB1 JOSD1 KANSL3 KCNA10 KCNJ13 KCNJ5 KCNQ2 KCNQ4 KEAP1
KIF25-AS1 KLF17P1 KLRG1 L3MBTL1 LAMA1 LAMB4 LARP7 LAX1 LCP2 LIPA LITAF LOC100288594 LRRC19 LRRC8D LY6E MAML3 MAP3K6 MAPK4 MAPK7 MATN3 MBD5 MED12 MEFV METTL25B MICOS10P1
MID1IP1 MKKS MMP25 MOGS MORF4L1 MRPL46 MTFR1 MTMR3 MTNAP1 MUC7 MUM1 MYH11 MYL12B NAT10 NDOR1 NEU2 NFATC3 NPHP1 NPY4R NR6A1 NUDT2 NUP188 OR1F2P OR3A3 ORM1
P2RX3 PA2G4 PAPOLG PBX2 PCDH11Y PDCD6 PDE7B PDK3 PGLYRP1 PHEX PIK3R3 PLCH1 PLCH2 POLR2J4 POU2F1 PPP1CA PPP1R10 PPP1R12B PPP4R3A PRKCG PRO2012 PSG7 PSMD9 PTCD3 PYY
QKI QTGAL RAB28 RABEP1 RAP1GAP RAP2B RAPGEF1 RARA RASA2 RAX RBFOX2 REPS1 RFC1 RFX3 RFXAP RIMS2 RLBP1 RMND5A RNF17 RNF8 RUNDC3A SAFB2 SAG SART3 SDHAF1
SERTAD3 SETDB1 SHARPIN SIGLEC8 SIRT3 SIRT7 SLC22A7 SLC24A1 SLC41A3 SLC4A5 SLC67A1-AS SLC67A2 SLC6A7 SLC9A3 SLC9A5 SLFN12 SMR3A SNX1 SP110 SPACA1 SPAG11A SPAG8 SPATA1 SUPT5H SYT12
TAF4 TBC1D22A TERT TF TGFBR1 THRB TICAM1 TMCC2 TMED5 TMEM144 TMEM151B TMEM186 TMSB4Y TNFRSF10D TNRC6B TRMT5 TSHZ2 TSPYL2 TTI2 TYMS UBE2D3 UBE2H VCPIP1 VEGFD VEZT
WAC WDTC1 WFDC8 WHRN XAB2 YIPF3 YY2 ZBTB14 ZCCHC8 ZCWPW1 ZER1 ZFY ZNF207 ZNF224 ZNF225 ZNF250 ZNF324 ZNF41 ZNF556 ZNF76 ZNF768 ZNF79 ZNF8 ZSWIM1 ZZEF1

Down-regulated or lower (300):
HNF1A, RPL6, DCT, ARL5A, TRAK1, RFNG, TMED7, CEBPA, SSX3, MEA1, GEMIN2, DERL2, GUCY2F, ASB13, CSNK2A1, UBE2NL, XRCC3, SLC8B1, CSTF2, POU2F3, ZNF512B, RPS23, MAT2A, PPIG, TRPC4AP,
CCT2, MGST3, SLC35F6, ARGLU1, OPN1SW, MRPS18C, TIMM22, KCNK13, KBTBD11, RPS18, CEMIP2, AKR1A1, RHBDD3, ATP2B3, PRM2, LIMD1, CCNJL, EDAR, ETV2, RPL32, FOXB1, BIN1, SEC14L4, CDH20, ICMT,
LALBA, MMP3, CCAR2, KLHL22, BLVRA, ARAP3, TINAGL1, RNASET2, SYNCRIP, GABRG3, ANKEF1, LOC100129648, TSC22D2, KIF18A, STX12, SLC35F2, SRPK1, RAP2A, PRRC1, PURG, NAA10, WRAP73, LOC400084, CCNK, POU6F2,
KMT5A, CCT8L2, SNRPB2, ZFHX4, RNF126P1, CRYGC, COQ3, ERG28, SKIL, NR3C1, SLC25A16, JRKL, RBM42, ICA1, CTPS2, SPTLC1, LMX1B, EGF, PCBP3, PAX8, MLLT1, NPHS1, RPL41, ATP6V0A2, LDLR,
ACTG1, PPP4R4, RAI2, GOLGA8H, NIN, ENSA, FBXW10B, CSN1S1, TCP1, ADRA1B, UIMC1, NACA, FAIM2, DALRD3, TXNDC9, JAG1, TNXB, UQCR10, TRNAU1AP, ATP1B4, ESPN, SETD4, OPN3, TEX41, GRIK4,
SSTR1, H2AC16, TTC23, ZNF471, ZNF35, MVP, ZNF460, ZNF234, ARHGAP24, H4C13, ANTKMT, WNT8B, CLIP4, MOS, MAPKAPK5-AS1, PRKN, PTPN21, GGPS1, STAMBPL1, VBP1, GFI1B, PWP1, C5AR2, TIMM23, ATP2C1,
FAM66D, SPATA31C2, CSF2, IL17RA, RPL24, RSPH14, PMF1, MRPS16, STOML1, PDHX, FHL3, GSTM2, PRCP, HOXD9, DDX47, CFL1, NUTF2, NDUFB1, AP4M1, PLPP1, EIF4E2, TXNRD2, YKT6, CDC27, FBXO3,
TYRP1, ARHGEF10L, SEC61A1, EMC1, IL21, MYO7B, PDAP1, CAMKMT, EIF5B, RPS27, JPT2, SEMA6A, PLCB2, ZNF205, CHI3L2, LRRN2, PSPN, PEX10, MLEC, GRIN2C, ZNF783, CSN2, AAGAB, NDUFB7, TRPM3,
LHX1, CCDC70, KCNJ1, HS3ST1, FBXL15, TMCO1, HBD, THAP1, RHBG, PIK3C3, RPS15, RUNX1, TPM1, LMO1, TLCD3A, FBXO4, NAA15, RPS6KA4, PPM1F, LRRC8E, RIPOR2, NRAP, DGKQ, CASKIN2, QRICH1,
EAF2, FGF8, CLN5, TOR1A, SOX30, ADAM12, ACP1, VIP, CYB561D2, TAAR3P, DPY19L1P1, CEMP1, MAPKAP1, TUBB3, PMS2P2, SLC11A2, PNPO, CAPN11, RBMS2, URB2, ACOXL, PPIA, PRPS1, NUBP2, DNAJC6,
AVPR2, PYGL, DCP2, PACS1, CDK2AP2, ALS2CL, FGF6, KPNA1, NPHS2, MRPS34, NOVA1, KIF3C, WRNIP1, NOX3, S100A7, RER1, VSIG10, LBX1, CCT8, NKX2-5, SLC17A7, SLC35B1, SLIT3, ZC3H15, CACNG4,
STYK1, RPS2, PDCD1, KIAA1549L, PRORP, ZNF764, C10orf95, THPO, CLDN11, RPL7A, SLC49A3, RAB3B, MAGEB3, NSL1, MANSC1, LSG1, MRPL4, GABBR2, TOMM22, DYNLT1, GSTM1, ADAMTS3, TRBV10-2, ABI1, UMPS
